Organism: Mus musculus (genes given as human orthologs)
Source: ChEA3 benchmark signatures
Content: genes that go up after a single transcription factor is knocked out, knocked down or overexpressed (GEO study)

Genes (126):
ABCC4, ACVR2A, ADAMDEC1, ADAMTS20, ADGRE4P, ADGRG2, ALB, ALDH5A1, ALOX12, AP4M1, BANK1, BLK, BLM, BPIFA1, BTLA, CARNS1, CASP4, CCDC122, CCDC62, CCKAR, CD163L1, CD19, CD300LB, CD300LF, CD72,
CDC14B, CDH26, CDKN2B, CHAC1, CIRBP, CLDN23, CLEC12B, CLEC1B, CNTN1, COL20A1, CRISP1, CRISPLD1, CTSE, CTSW, CUZD1, DDX3Y, DEFB1, DEFB4A, DHTKD1, EFCAB7, EGR1, EPPK1, ESM1, F5, FAM120AOS,
FCMR, FGA, FKBP1B, FOS, FYB1, GNA14, GP1BB, H1-2, HAMP, HPCAL4, HSPB6, HTRA4, IRAG2, KCTD14, KDM5D, LACC1, LILRB4, LRGUK, LST1, LTF, MANSC1, MGST2, MIR22HG, MS4A1, MTHFD1,
MYH7, NR3C2, NRGN, NTAN1, OFD1, OSCP1, PARP11, PATE4, PF4, PFN2, PIH1D2, PLAC8, PLCH1, POLN, PPBP, PPIL6, PRKAG3, PTPN20, RFX5, RPGR, SAMHD1, SAT2, SCARA3, SERPINA7, SFT2D3,
SLC25A53, SLC35D2, SLC38A6, SPINK8, STX11, SULT1D1P, SYBU, THY1, TIMP4, TLR1, TMEM203, TMEM40, TNFRSF13C, TPD52L1, TRIM5, TSPYL4, TTC39A, TTC6, TTR, TUBB1, UQCC5, UTY, ZBTB22, ZFAND4, ZFP69,
ZGRF1

Experiment: GATA5 KO MOUSE GSE47425 CREEDSID GENE 77 UP
